Set: KIF11
Species: Homo sapiens
Database: Harmonizome dataset LINCS L1000 CMAP CRISPR Knockout Consensus Signatures
Description: kinesin family member 11. This gene encodes a motor protein that belongs to the kinesin-like protein family. Members of this protein family are known to be involved in various kinds of spindle dynamics. The function of this gene product includes chromosome positioning, centrosome separation and establishing a bipolar spindle during cell mitosis. [provided by RefSeq, Jul 2008] (NCBI Entrez Gene Database, 3832)
Link: https://ncbi.nlm.nih.gov/gene/3832
Set type: gene perturbation
Association: gene-gene associations by differential expression of gene A following perturbation of gene B
Measurement: gene expression by L1000 assay

Increased expression (250):
KRT14, H1-2, CDKN1A, HMOX1, CHI3L1, H2BC5, CD44, CA12, TIMM22, LTF, HTRA1, MMP7, SERPINB2, AREG, KRT5, ADM, MT1X, FN1, H2BC12, PERP, CAPG, BTG2, CD9, SERPINA1, P3H2,
TUBB2A, FTH1, VAMP8, FOSL1, H2AC6, MT1G, S100A9, SLC38A1, S100A8, FBN2, MT1E, SCPEP1, PEG10, GSTP1, RFTN1, MT1F, COL9A2, AZGP1, DNAJB2, EMP3, CTSD, G6PD, SMURF2, SOD2, BAMBI,
S100A11, PTK2B, GADD45A, SFN, SLC7A7, ZNF91, SIRPA, CLTB, TGFBI, IPO13, CXCL2, MT1HL1, RUBCNL, RELB, RALA, PKM, NOTCH1, PDZK1IP1, BLNK, BASP1, PTHLH, DIPK1A, ZNF586, IL1B, MINK1,
COL4A5, MMP9, SNCA, RNF128, TUBA4A, ZC3H12A, MT1H, MT2A, BCL3, PLK2, CXCL3, PHLDA2, POLR2I, NDRG1, COL7A1, SHB, ARL4C, YTHDF1, DNM1L, RIPK2, SLPI, GLIPR1, CTNND1, DSP, TGFA,
NCF2, TUFT1, CSTA, RRAGC, ECM1, XIC, LGALS2, LGALS3, SAT1, SQSTM1, TNFRSF12A, TLK2, IER5, PHLDA1, PPP1R15A, MAN1C1, RGCC, CTSL, TGFB1, NCF1C, KRT18, CX3CR1, GDF15, TUBB6, NUPR1,
MVP, PEA15, KRT6B, HERPUD1, CXCL8, SLC2A3, TNFAIP3, GPRC5A, ATP6V1F, BBOX1, LIN37, PLBD1, PI3, CD14, LDOC1, ELL2, CTSB, RNF19B, KRT6A, CHST2, SCGB2A2, SLC2A1, WWC1, MICAL1, CD37,
LYN, BAG3, COBL, FOLR1, CD74, CPSF4, ZBED2, RND1, NPIPB3, CYBB, BPGM, TRAPPC6A, FCER1G, ATF3, CLIC3, KLK10, ERBB4, EHD1, SLC7A5, SERPINE1, MLLT11, PTPRE, MAP7, AMIGO2, CXCL9,
EZR, TRIM29, DHRS2, DEF8, COL4A6, CORO1C, GSDME, DUSP14, GM2A, AKAP9, NEU1, PFKFB3, USP3, ELF4, PLEK2, RGS16, HLA-DQA1, SLC12A2, SLC31A2, ALOX5AP, LZTS3, SOX9, MALT1, LCP1, MSMB,
FST, SWAP70, EREG, NSDHL, TIMP1, SDC4, ITPKB, KIAA0930, CDC34, PPME1, SGK1, YPEL5, ARHGEF18, RGS2, CA2, LARP6, KYNU, ENC1, DKK3, WASL, ETHE1, BMP2, PLAUR, CNTN1, PSMD2,
NT5E, RBM34, BLVRB, MAP7D1, SLC2A5, TNIP1, MAST4, UPP1, MICAL2, ELOVL1, MYO5A, BIK, C5AR1, ZNF395, COCH, TM4SF1, CEACAM8, RNF167, FPR1, TMBIM1, ADRM1, AOC1, PKD1P1, OFD1, SMAD3

Decreased expression (250):
ADH1B GAS1 COL3A1 PRDX2 POLE2 RPS4Y1 C7 IFI44 OLFM1 TOP2A SELENOP AKAP7 FABP4 CHEK2 NUSAP1 CFH EIF1AY LAPTM4B HBB HADHA CHRDL1 PTGIS IFIT1 TSPAN8 BST2
RPA3 RBM3 PXMP2 DPYSL3 DMAC2L KDM5D HMGB2 PSIP1 CARMIL1 ADGRG2 MAD2L1 IFI27 ISG15 PPA2 HERC5 RBBP4 TRIM14 LEPR MFAP4 PRKDC ASPN CDC7 IFI44L IGF1 THYN1
TNC LY6E HOXC6 CDK1 LGALS13 PCOLCE NLGN4X DLGAP5 LGALS3BP HOXA5 MGP COL1A2 DUT HLTF E2F2 COL14A1 MELK UBE2C ARID4A IGFBP2 KIF14 OAS1 UNG CBX3 CPS1
PCLAF LAMP5 SUB1 EAPP MAB21L2 NR2F2 NEIL3 NFATC3 GALNT12 CPVL CCNA2 SLIT2 KRCC1 USP1 SKP2 CFI PBK LUM DEK SEPHS1 RELN RARRES2 SERPINF1 CADPS2 TNFSF13B
SPARC TSPAN7 SOX11 TMEM14B TMEM106B CD36 CRYZ NRN1 GGH CCNB2 SKIC8 TBL1XR1 MECOM PRIM1 CYP3A4 COL15A1 TFPI MYO1C GMDS SEC23A UBE2E3 TAF9B SMCHD1 NIPSNAP2 CYTL1
ADIPOQ DHRS11 LANCL1 CEL FASTKD3 SYNE2 IFITM1 SPC25 MAP2K6 OSGEPL1 DDX60 NDN GEMIN2 PLN SMC2 ITIH5 MED28 TMPO BCHE TMSB15A RARRES1 ASF1B FUBP1 NUP85 CCNG1
PARP4 SPON1 CILP COL6A2 LYVE1 BMI1 PLIN1 LSM5 RMI1 PPP2R3C COQ2 LMNB1 FZD6 PFDN4 FABP1 TIA1 HMMR VCAM1 DPY19L4 TMX1 C1S NDC80 PDLIM3 NREP DOK5
SPARCL1 VRK1 GSTT1 NDUFB6 CAAP1 ENPP2 RNASEH2A SLC25A15 TFDP1 ZNF217 CTSK ACADM GSTA4 RNF144A DNAAF2 C2CD5 SRSF1 BEX1 FANCI ACYP1 PLTP HPF1 PSMD10 LIG1 MEOX1
SUZ12 ABHD3 IPO5 NUP37 ACKR1 HSDL2 FBXO5 CALCA LSM8 GCA RPL36 TIMM9 CDC25B LSM2 CIRBP NID1 MCM10 DKK2 MRPS30 REG3A PPP2R5C PRPS2 VPS28 PLGRKT PBX1
DES CPT1A C5orf15 NNT PARPBP OIP5 PTPN3 HMGN4 DCK TXNDC9 AADAC KIF18A ATRAID SPG11 ELOVL6 ATAD2 TDP1 STMN1 CHSY1 EEF1A2 DPT MUC16 ASF1A ACTR10 CYP26B1
